Organism: Homo sapiens
Source: Enrichr library Ligand Perturbations from GEO
Set type: genes differentially expressed after treatment with a ligand
Resource: http://www.ncbi.nlm.nih.gov/geo/

Up-regulated or higher (402):
ABAT, ABCA3, ABHD2, ACAD8, ACOT4, ADAM1A, AGAP2-AS1, AGR3, ALDOC, AMZ1, ANG, ANKH, ANKRD12, ANKRD2, ANKRD29, ANKRD36B, ANXA9, AREG, ARHGAP26, ARHGAP36, ARHGEF18, ARHGEF19, ARMCX6, ASPM, ASS1,
ATP6V1C2, AXIN1, BBOF1, BCL3, BLVRB, BRCA2, BRI3BP, C14orf132, C1orf226, C1QTNF6, C6orf132, C6orf141, C8orf88, CA12, CA2, CALCR, CAPN8, CARD10, CARD8-AS1, CASKIN2, CASTOR1, CBLB, CCDC74B, CCDC88C, CCN5,
CCNA1, CCND1, CDC42EP1, CDC6, CDC7, CDH26, CDT1, CELSR2, CENPE, CENPK, CEP135, CEP72, CERS6, CFAP99, CHD9, CILP2, CISH, CITED4, CLN8, COL12A1, COL18A1, COL21A1, COXFA4L3, CRTC3, CSK,
CTBS, CTR9, CTSD, CUEDC1, CXCL12, CXXC5, CYP24A1, CYP26B1, DCBLD1, DCUN1D3, DEPTOR, DGKZ, DHCR7, DHRS2, DIO1, DLC1, DLG5, DOK7, DSCAM, DSN1, DTL, DUSP11, DYNLT3, ECI1, EEA1,
EGR3, EHD1, EIF3C, ELAPOR1, ENOX1, ENTREP1, ERFE, ETNK2, FAM86B1, FCGR2B, FCMR, FEN1, FHDC1, FKBP4, FLNB, FMN1, FOXC1, FOXI1, FOXN1, FOXO6, FRK, FRMD5, G6PD, GAB2, GABRP,
GAD1, GALNT4, GASK1B, GCH1, GCLM, GCOM1, GLA, GNA14, GPATCH1, GPD1L, GPR68, GPSM1, GRAMD4, GREB1, H19, HAUS1, HBA1, HCK, HDAC11, HEY2, HIGD1A, HIPK2, HOMER2, HOMER3, HR,
HSCB, HSPB8, IGFBP4, IL17RB, IMPA2, IRF8, IRS2, ISG20, ITGA2, ITGA6, JAK2, JAZF1, KBTBD6, KCNK5, KCNK6, KCNN4, KCTD11, KIF21A, KIT, KLF4, KLF9, KLK10, KLK11, KNTC1, KRT13,
KRT15, LAPTM4A, LCA5L, LINC01016, LINC01588, LMBR1, LOC100288693, LOC100288985, LOC100289109, LOC100505731, LOC100506325, LOC100506395, LOC100506870, LOC100506966, LOC100509911, LOC729296, LONRF2, LRIG1, LRP5L, LRRC58, LRRC69, LY6H, LYRM1, MAML3, MANEAL,
MAST4, MASTL, MATN3, MBD4, MBOAT1, MCM10, MCM2, MCM3, MCM4, MCM5, MCM6, MCRIP2, MED24, MICOS10, MINDY1, MN1, MPC1, MPPED2, MPST, MREG, MUC5B, MYB, MYBL1, MYO16, MYOF,
NAB2, NBL1, NBPF4, NCAPD3, NCF2, NECAB1, NFIC, NHERF1, NHS, NKAIN1, NMNAT1, NMRK1, NPR3, NPY1R, NTAQ1, NXNL2, NXPH3, OSMR, OTUD6B, OVOL2, P2RY2, P4HA2, PAPSS2, PBX4, PCOLCE,
PCP4, PDCD4, PDIA5, PDZK1, PELI1, PGCKA1, PGLYRP2, PGR, PHLDA1, PIGW, PIM1, PIWIL4, PKIB, PLEKHA6, PLEKHH1, PLOD2, PMAIP1, PMM2, POC1B, PODXL, POLE2, PP14571, PPM1J, PRIM1, PRKAG2-AS1,
PRKXP1, PRPS2, PSG6, PSG9, PSTPIP2, PUS1, PXK, RAB11FIP3, RAB31, RAI14, RALGPS2, RAMP3, RAPGEFL1, RBBP8, RBM24, RBP7, REEP1, RERG, RESF1, RET, RFC4, RGS22, RHOD, RHOU, RHPN2,
RIOK1, RLN1, RLN2, RNF150, RPS6KA2, RUBCNL, SCARB1, SCNN1B, SCNN1G, SEH1L, SEMA3B, SEPTIN9, SERPINA1, SERPINA3, SERPINA5, SERPINB9, SFXN2, SGK1, SGK3, SGO2, SIAH2, SIGLEC15, SLC19A2, SLC1A5, SLC22A15,
SLC22A4, SLC22A5, SLC25A1, SLC25A15, SLC26A2, SLC27A2, SLC29A1, SLC2A14, SLC37A3, SLC47A1, SLC7A5, SLFN5, SLITRK4, SMG1P5, SMOX, SMTNL2, SNAI1, SNED1, SNX24, SOX9, SPATA13, SPOCK1, SSR3, STC2, STK26,
SULT2B1, SUSD4, SYBU, SYNE3, SYNGR3, SYTL4, SYTL5, TBC1D1, TCIRG1, TENM4, TFF2, TGFA, TGM2, THOC5, TIAM1, TIFA, TIPARP, TJP1, TJP3, TMA16, TMEM164, TMEM268, TMEM64, TP53I3, TPBG,
TPD52L1, TPRKB, TST, TUBA1A, TUBA3D, TUBB2B, UBE2R2, UBE2T, UCA1, UGCG, UGT2B15, UHRF1, ULK1, UNC119, USP31, UXS1, VPS26C, VXN, WFS1, WIPI1, XBP1, ZFP36, ZIC2, ZNF185, ZNF669,
ZNF823, ZNRF2

Down-regulated or lower (198):
ABCB1, ABCC5, ABHD12, ACAD11, ADAM2, ADAMTS19, AGR2, ALDH1A3, ALDH3B2, ANK3, ARL4A, ARL6IP5, ASB9, ATP6V0E2, BCAS3, BIK, BLNK, BMF, BMP7, C11orf96, CAB39, CAB39L, CCDC159, CCNG2, CD302,
CDCA7L, CDH3, CDH5, CDK6, CDKN2B, CERK, CGN, CHTF18, CLGN, CLN3, COL28A1, COL4A2, COMT, CRABP2, CRISP3, CRYBG1, CYFIP2, CYP1A1, CYP26A1, DAPL1, DHCR24, DIAPH2, ECI2, EFEMP1, EFHD1,
EFNA1, EID2, EMB, EPN3, ERP27, FAM107B, FGF13, FLOT2, FRMD6, FZD2, GABBR2, GALNT10, GATA3-AS1, GPR160, GRAMD2B, GRB14, GRB7, GRHL3, HEXIM2, HHEX, HILPDA, HMGN3, HSD3B7, IDH1, IGFBP3,
IGSF5, INAVA, JAG2, KCNJ3, KCNJ8, KCNS3, KLHDC2, KRT4, LAMB1, LGALS8, LIMA1, LIMCH1, LINC00052, LINC00623, LINC00869, LIPH, LOC100288911, LOC100505712, LOC100505730, LOC100505942, LOC100506418, LOC100506847, LOC100506922, LOC100507516, LOC653602,
LRBA, LRP11, LXN, LYN, LYPD1, MAOA, MAP1B, MCEE, METTL25, MPZL2, MT-CO3, MT1F, MT1HL1, MT1X, MT2A, MTARC1, MYO1B, NELL2, NKX6-1, NPNT, NRBP1, NTHL1, NUAK1, OGFRL1, OTULINL,
PCDH8, PCOTH, PKIA, PKP2, PLCB1, PLPP2, PLS1, PPL, PPP3CA-DT, PPT1, PRPS1, PSMB9, PTPN13, PWWP3B, PYCARD, RAB27B, RAB29, RND1, RNF144B, RNF43, ROBO1, RUNDC3B, RWDD2A, S100A16, SACK1B,
SALL2, SAP30L-AS1, SELENBP1, SEMA3E, SGMS1, SH3BGRL, SHROOM2, SIDT1, SIRT4, SLC12A2, SLC27A6, SLC39A10, SLC44A2, SLC50A1, SLIT2, SLITRK6, SMYD3, SNCAIP-AS3, SNTB1, SNTN, SOX2, STAP2, STON1, TCHH, TFPI,
THEM6, TMEM14A, TMEM156, TMEM205, TMEM42, TMEM9, TMTC2, TPK1, TRIP10, TSPAN9, TTC21B, TTYH1, UBA5, UBD, UBE2QL1, UCP2, UGT1A10, UGT1A4, UPK1A, UTRN, VEGFC, VIPR1, VTCN1

Set: 17beta-estradiol_human_MCF-7 cells_GSE8597_ligand:258
Study: GSE8597
